Organism: Homo sapiens
Source: Enrichr library LINCS L1000 Chem Pert
Set type: genes differentially expressed after treatment with a drug or compound
Resource: https://clue.io/

Up-regulated or higher (58):
AAK1 AKR1C2 APMAP APOC4 APOE AQP4 ASAP2 ASGR2 C2CD2L C6orf62 CACNA1D CALU CAPN10 CCKBR CCNA2 CCND2 CCT6A CDC14B CDC45 CFH CHD5 CLEC4A DDX27 DNAH3 DNTTIP2
DYRK2 EDA EI24 EIF4B FAM184A HEY1 HMOX2 HOMER3 HTR3A IDUA IGFBP1 KIF15 KLHL27 KLHL35 L1CAM LHX1 NEU2 NFIB NOX4 NPAS1 NPHP1 NPHP4 NR0B1 NR0B2 PKP3
PSEN2 PTK2B RAD50 RASA1 STX1A SYNRG TAF1A WASHC3

Down-regulated or lower (79):
ABCC5, ABCE1, ACAA2, ACHE, ACOT7, ACSBG1, ALDOA, ANGPT2, AQP7, ARHGAP25, ARMC9, ATP6V1D, BCR, BHLHE40, BMP4, BSPRY, BTC, C2, CALY, CDC40, CDC42EP4, CDK6, CHI3L1, CHP2, CHRNA3,
CLDN7, CLEC1B, CLINT1, CNDP2, COL11A1, COL4A3, COMMD8, COPE, COPZ1, CTTN, CYLD, DDIT4, DDX18, DNPH1, DRAM1, DTNA, ESS2, FAM120A, FAM149B1, FAM153A, FKBP4, FNBP1, GABRR2, GATA3, GGA1,
GNAS, HAVCR1, HFE, HLA-DMA, HRH3, IGF2R, ITGB4, KLHL21, KNOP1, LINC01565, LPGAT1, MAPKAPK2, MVB12B, NPRL2, PCLAF, PLXNA1, PPP2R5D, RAB21, RBM6, RECK, RFX5, SH3BP5, SIKE1, SPINK2, STK38,
TOP2A, TRPV6, TSPAN6, ZNF821

Set: CPC006 EFO27 6H-ku 0060648 trihydrochloride-10.0
